Organism: Homo sapiens
Source: Enrichr library LINCS L1000 CRISPR KO Consensus Sigs
Set type: genes differentially expressed after knockdown, knockout, mutation or overexpression of the named gene
Resource: https://maayanlab.cloud/sigcom-lincs/#/Download

Up-regulated or higher (244):
ACKR1, ACKR3, ADAMTS1, ADGRF5, ADI1, ADIRF, AHNAK2, AKR1C1, AKR1C2, ALOX15B, AMIGO2, ANOS1, AOC3, AOPEP, AOX1, ARG2, ARNT2, ASS1, BASP1, BCAM, BCHE, BPHL, BTG2, CACNA2D2, CADM1,
CAP2, CCL18, CCNG2, CD46, CD55, CD86, CD9, CDC42EP3, CDH6, CDKN1A, CEACAM6, CEMIP, CFB, CHGB, CHN2, CLGN, CNPY3, COBLL1, COL4A5, COL5A2, COL7A1, CRYM, CTSC, CTSH, CXADR,
CXCL10, CXCL11, CXCL13, CXCL9, CYB5A, CYP4B1, DAAM1, DACH1, DDIT3, DEGS1, DENND1B, DIPK1A, DNAJC12, EDNRA, EGFL6, EMP2, EMX2, ERCC1, EVC, FAM114A1, FAM13A, FBLN1, FBP1, FHOD3, FKBP4,
FLRT3, FN1, FOSL2, FOXA1, GADD45A, GALNT14, GJA1, GLRX, GM2A, GNG11, GPC4, GPNMB, GPRC5A, GRB7, GREM1, GULP1, HBB, HERC6, HLA-DPA1, HLA-DRA, HOXB6, HOXD1, HSD17B6, HSPA6, IDO1,
IFI27, IFI44, IFI44L, IFI6, IFIH1, IFIT1, IGF1, IGFBP5, IL1R1, IL6, INHBA, INHBB, IRF9, ISG15, ISG20, ITGA3, ITIH5, KLK2, KLK3, KRT7, L1CAM, LAMP3, LGALS3BP, LIMCH1, LIMK2,
LMO3, LOXL2, LPXN, LRP4, LXN, MAL, MAOA, MAP4K4, MET, MID1, MLPH, MME, MMP10, MPDZ, MSMB, MT1G, MT1M, MX1, MX2, MXI1, NANS, NBEA, NDNF, NDRG1, NEBL,
NEDD9, NEFH, NOX4, NPEPL1, NVL, NXN, OAS1, OAS2, OSBPL10, PALLD, PAN2, PCLO, PCP4, PDE4D, PDGFC, PDZRN3, PFKP, PITPNC1, PLCL1, PLN, PLP2, PPL, PPOX, PPP1R3C, PRAME,
PSAP, PTGS2, PTPRO, RAB11FIP2, RAI2, RARRES2, RIN2, ROBO1, RSAD2, S100A2, SCGB1A1, SCNN1A, SDC1, SELENBP1, SEMA3A, SEMA3C, SEMA4C, SEMA5A, SERPINB6, SERPINF1, SFTPA2, SHC1, SLC15A2, SLC25A12, SLC7A8,
SNAP25, SP100, SP110, SPARCL1, SPOCK1, ST6GALNAC2, STAT6, STK39, STON1, SULF1, SYT1, SYT17, TACC2, TBC1D8, TBC1D9, TCIM, TFPI2, TGFBI, TGM2, TMC5, TMEM100, TMEM176B, TNFRSF10B, TNIP1, TNS1,
TOX3, TPM2, TRIM22, TSC22D1, TSPAN1, TXNDC9, UBE2L6, UCHL1, USP18, VEGFA, VEGFC, VLDLR, VSNL1, XPO7, YPEL5, ZBED2, ZFYVE26, ZNF185, ZNF589

Down-regulated or lower (245):
TM4SF4, PMP2, ANXA10, ACTA1, RAB14, HMGCS2, PDE4DIP, LAPTM4B, MYO6, DHRS11, MUC5B, DLK1, DHRS2, CHD7, DGAT1, MSANTD2, GLTP, UGT2B28, CTSG, IRX5, RAB2A, MAN2A1, SPINK1, RNF141, GALNT3,
SLC37A4, BBOX1, HOXC6, LTF, ANO1, MGAT4B, PLPP2, CHI3L1, MYBPC1, ASCL1, RCAN1, IKBKE, MRPS30, SI, MAPT, FMO2, PNMA2, ELANE, ITM2A, EREG, PDZK1IP1, MAGEA12, MSL2, ACTB, KAZN,
LBP, NAP1L4, MXRA7, TFF2, ENC1, OAZ1, DLX5, ARPC5L, ZNF91, SPRY2, IGFBP1, TTYH1, APOC3, ERG, SLC25A13, EIF3F, VTCN1, LY6D, JMJD6, ZBTB43, PODXL, FCGBP, LSM12, NES, DAPK1,
FGFR3, MSL1, MRPL23, GSTA1, PAX6, ITGA6, ROPN1B, NDUFC1, PSTPIP2, PDP1, MTTP, CTR9, NUSAP1, NIP7, TNNC1, GRK2, METRN, CEP55, TMEM38B, ZBTB38, KRT19, HSD17B2, DKK1, STT3A, MMP9,
MARCKSL1, SUB1, KRAS, MSX1, CDK2AP1, PTX3, NKX2-2, IKZF1, AKR1B10, CYBA, LMNB2, TYMS, APOA2, TMEM106B, DBF4, HMGB1, SIRT3, TF, SFRP1, LSM5, GABRP, ALDH3B2, KLF2, NFAT5, TPM3,
TTR, RCN2, PROM1, TYRO3, NFKBIE, F2R, CYCS, PRR7, CLEC11A, MAGEA6, ICAM2, CRISP3, F2RL1, PEG3, CDK9, FABP7, SERPINE2, GPRC5B, BIN1, RRAGD, PADI2, SCRG1, E2F2, IGF2BP3, ANKRD11,
POLR2L, WEE1, NDUFS7, PACSIN3, NLRP2, MAGEA3, HP, MAP7, RNF128, SKP2, ENOPH1, CA2, PRTN3, BEX1, PRKCB, HRAS, NUTF2, LCN2, DNMT3B, SLN, OIP5, RDX, PRKDC, UGCG, COL6A2,
APOA1, HAS2, GALNT1, GLG1, BAALC, TCN1, ALB, CASP10, BEX3, MYL2, CTNNB1, PTGDR, ENG, TNNI2, CHP1, VNN1, ANP32E, PSRC1, IQGAP2, IGHMBP2, YWHAB, SOX10, DNPH1, SPIN1, SEH1L,
FGB, UBE2S, GPR88, CASP2, NHERF1, CDA, RAP2A, AFP, CDCA3, APOB, MIA, IFITM2, RRS1, TRIM44, HNRNPL, FAM3C, GATM, NTRK2, AHSG, NAA15, SERPINA1, CSRP3, SPINK2, NFATC1, MYH2,
IPO5, AZU1, DGKZ, NRN1, ABHD17A, PDZK1, CHPT1, CDCA4, MLC1, UGT2B15, PAPSS1, TAGLN, ADD3, AGT, NCAPD2, MEF2C, CD48, RBBP8, MYBL1, KPNA2

Set: HSP90B1
